fulvestrant-4429
Homo sapiens, Harmonizome dataset CMAP Signatures of Differentially Expressed Genes for Small Molecules

Set type: small molecule perturbation
Association: gene-small molecule associations by differential expression of gene following small molecule perturbation
Measurement: gene expression by microarray

Increased expression (96):
ACSS3 ACTA1 ALDH3B2 ALOX15B ANK2 ANKRD1 APCS ARSA ARTN CABP1 CAMSAP1 CAPZB CD74 CHI3L1 CHRNE CLCA1 CLCN7 CLSTN3 COX6A2 CTTN CYB5A CYP4F2 DEPP1 DGKE EDN3
ELSPBP1 EMILIN2 ENG EPHB1 FAM135A FBXO2 FGF1 FGF9 FOXN2 GSPT1 GTPBP1 HDAC6 HFE HNF4A HPSE2 HSPG2 HTR4 IGHMBP2 ITGB1 JAG1 KALRN KCNIP1 KIR2DL5A KSR1 LDLRAD4
LEF1 LILRB3 LOC157562 LRIG1 LRP2BP MAGI2 MEF2D MS4A6A MST1 MUC6 NDRG2 NPTX2 NR2E3 NRL OBSCN OLFM1 OR7E24 PADI2 PCDHGB6 PDPN PGK2 PHLDB1 PIP5K1A PLK3 PNPLA3
PODNL1 PTAFR RAB33A RABGAP1L RUNX1 SCN11A SLC5A2 SOX21 TCP11L1 TEF THSD4 TJAP1 TPM3 TRMT44 TTC38 VHL WDR1 WNT6 ZFP2 ZKSCAN8 ZNF334

Decreased expression (99):
- NOTCH1 (notch receptor 1)
- ZNF862 (zinc finger protein 862)
- USP27X (ubiquitin specific peptidase 27 X-linked)
- SKIL (SKI like proto-oncogene)
- ZNF702P (zinc finger protein 702, pseudogene)
- H1-3 (H1.3 linker histone, cluster member)
- PSMB9 (proteasome 20S subunit beta 9)
- PODXL2 (podocalyxin like 2)
- PHEX (phosphate regulating endopeptidase X-linked)
- CYB5R2 (cytochrome b5 reductase 2)
- MTA2 (metastasis associated 1 family member 2)
- SLC25A21 (solute carrier family 25 member 21)
- LIME1 (Lck interacting transmembrane adaptor 1)
- TUBA3C (tubulin alpha 3c)
- ZNF816 (zinc finger protein 816)
- ENTPD7 (ectonucleoside triphosphate diphosphohydrolase 7)
- SLC68A1 (solute carrier family 68 member 1)
- MICALL2 (MICAL like 2)
- PPP1R3C (protein phosphatase 1 regulatory subunit 3C)
- H4C4 (H4 clustered histone 4)
- COLGALT2 (collagen beta(1-O)galactosyltransferase 2)
- ZNF652 (zinc finger protein 652)
- OLFML2B (olfactomedin like 2B)
- FANCC (FA complementation group C)
- SUZ12P1 (SUZ12 pseudogene 1)
- ZNF358 (zinc finger protein 358)
- GINS4 (GINS complex subunit 4)
- MILR1 (mast cell immunoglobulin like receptor 1)
- HOXA6 (homeobox A6)
- ZNF37BP (zinc finger protein 37B, pseudogene)
- TMEM53 (transmembrane protein 53)
- SPIDR (scaffold protein involved in DNA repair)
- BMPR1B (bone morphogenetic protein receptor type 1B)
- VN1R1 (vomeronasal 1 receptor 1)
- USB1 (U6 snRNA biogenesis phosphodiesterase 1)
- HOXA4 (homeobox A4)
- IFIT3 (interferon induced protein with tetratricopeptide repeats 3)
- DNAAF11 (dynein axonemal assembly factor 11)
- DUSP8 (dual specificity phosphatase 8)
- MMP13 (matrix metallopeptidase 13)
- PRKG2 (protein kinase cGMP-dependent 2)
- C1S (complement C1s)
- MANBA (mannosidase beta)
- PRSS22 (serine protease 22)
- OVGP1 (oviductal glycoprotein 1)
- INPPL1 (inositol polyphosphate phosphatase like 1)
- SCGB2A2 (secretoglobin family 2A member 2)
- TLR1 (toll like receptor 1)
- AGPAT4 (1-acylglycerol-3-phosphate O-acyltransferase 4)
- RNF122 (ring finger protein 122)
- PLXNA3 (plexin A3)
- TAOK1 (TAO kinase 1)
- CHM (CHM Rab escort protein)
- DNAJA4 (DnaJ heat shock protein family (Hsp40) member A4)
- SCG5 (secretogranin V)
- ERN2 (endoplasmic reticulum to nucleus signaling 2)
- UNC93B1 (unc-93B1 regulator of TLR signaling)
- ELP6 (elongator acetyltransferase complex subunit 6)
- PCBP4 (poly(rC) binding protein 4)
- AGMAT (agmatinase (putative))
- DHRS9 (dehydrogenase/reductase 9)
- SMG1 (SMG1 nonsense mediated mRNA decay associated PI3K related kinase)
- LRRC37A4P (leucine rich repeat containing 37 member A4, pseudogene)
- ARPIN (actin related protein 2/3 complex inhibitor)
- LINS1 (lines homolog 1)
- HOXC4 (homeobox C4)
- MX1 (MX dynamin like GTPase 1)
- SYNPO (synaptopodin)
- QSER1 (glutamine and serine rich 1)
- C1QTNF3 (C1q and TNF related 3)
- TEP1 (telomerase associated protein 1)
- WNT16 (Wnt family member 16)
- ALPK1 (alpha kinase 1)
- DBNDD1 (dysbindin domain containing 1)
- H4C3 (H4 clustered histone 3)
- TLR2 (toll like receptor 2)
- ATAD5 (ATPase family AAA domain containing 5)
- PCDHGB5 (protocadherin gamma subfamily B, 5)
- SLC3A1 (solute carrier family 3 member 1)
- BTF3P12 (basic transcription factor 3 pseudogene 12)
- CCDC186 (coiled-coil domain containing 186)
- ADGRB2 (adhesion G protein-coupled receptor B2)
- BTC (betacellulin)
- INF2 (inverted formin 2)
- MGAT4A (alpha-1,3-mannosyl-glycoprotein 4-beta-N-acetylglucosaminyltransferase A)
- SEMA4A (semaphorin 4A)
- CA8 (carbonic anhydrase 8 (inactive))
- MED18 (mediator complex subunit 18)
- CLCN5 (Cl-/H+ antiporter 5)
- BMERB1 (bMERB domain containing 1)
- THRB (thyroid hormone receptor beta)
- CLUHP3 (CLUH pseudogene 3)
- NT5DC3 (5'-nucleotidase domain containing 3)
- CXCL3 (C-X-C motif chemokine ligand 3)
- ENTPD5 (ectonucleoside triphosphate diphosphohydrolase 5)
- UBQLN4 (ubiquilin 4)
- DEPDC5 (DEP domain containing 5, GATOR1 subcomplex subunit)
- VAV1 (vav guanine nucleotide exchange factor 1)
- SYT17 (synaptotagmin 17)
